# Quercetin

Organism: Homo sapiens
Source: Enrichr library LINCS L1000 Chem Pert Consensus Sigs
Set type: genes differentially expressed after treatment with a drug or compound
Resource: https://maayanlab.cloud/sigcom-lincs/#/Download

Up-regulated or higher (245):
GABRP, BAZ1B, ZKSCAN1, MBP, NAGA, ZNF146, CCR2, EFEMP1, FASN, HNRNPUL1, PRMT1, PRR16, CUX1, KRT14, CPSF4, STEAP3, PLBD1, SRD5A1, MUC5B, EXT1, CDK5RAP3, LRRC59, CHST2, GSTP1, ALDH1A2,
LONP1, KRT16, NR1H2, SFTPB, RIMS3, OSBPL10, DNMT1, C1QA, FKBP11, HPGD, AP3D1, ENPP2, DROSHA, ITGB2, BPIFA1, GYS1, SRSF1, PIGR, RPRD2, SIX1, AGAP1, KHSRP, MSX1, TCF4, DUS1L,
SLC1A3, CD14, MMP7, CCDC86, BSG, SPATA20, PPP2R5E, NXN, C2CD5, TRRAP, KANK1, PLCB3, PRDX2, ADO, ELP1, NPR3, PRF1, TNFSF10, TUBB, PTP4A3, TMEM259, P4HB, USP48, ACTN4, LIMCH1,
CD151, SEL1L3, STK38, PTCH1, POU2AF1, DNAJB2, RRBP1, MACF1, SUV39H1, EIF4G1, TNFRSF17, NFE2L1, ADCY7, MYH9, SFTPD, CCDC88A, PKN1, AKR1C2, REPIN1, AHCYL2, EXPH5, TLN1, IGF2R, KBTBD11, DMPK,
SLC7A1, MS4A6A, SFTPA2, PAEP, PRPF8, CXCL9, ASNS, NAPA, MED24, KDM5D, PLXNA1, MET, DDX11, TLK2, FBN2, ACADVL, EEF2, NEFM, NCOR2, SLC26A2, PPP5C, MAP2K2, ACIN1, ALDH3A2, SLPI,
FZD2, UBE3C, SORBS2, HMG20B, GNA11, KLC2, MCOLN1, KMT5B, A2M, LMNB2, WASL, LRP5, SLC4A2, RFTN1, PLXND1, PIEZO2, PSMD3, PODXL, FAM120A, MEX3D, PHACTR2, KRT17, OXA1L, CHI3L1, GAL,
DST, TUBB4B, AKAP1, AKT1, NES, ANAPC2, SNRNP70, KRT7, C1QB, CNPY3, ABCC10, ATP6V0E2, ITGAM, IRAK1, PTPRE, KIF20A, GPI, ARID1A, PRPF19, BTBD2, ADORA2B, RXRA, RAD23A, SLIT2, LTF,
GSAP, MTA1, CS, COL4A2, PPL, FOXM1, P3H2, USP7, ABCC3, AK1, GCLM, EIF4H, MYOF, RALGDS, GRIA2, TCTA, OPN3, DMAC2, ARHGEF12, KEAP1, STAC, KIAA0930, SIX2, BCAT2, CAMKK2,
C1S, EIF4G3, COCH, CLASRP, CA12, CAPN2, MZB1, CSF1R, MYC, LPP, KIF5B, TACC2, KDELR1, EML3, SPEN, AKAP9, NPIPA1, GUSB, TYMP, TTC13, MCM3, MTCL1, PLPP2, PDAP1, ALOX5AP,
GATA2, MED1, SLC47A1, IGHMBP2, COL4A1, UBE2S, CLPTM1, MMP14, DIPK1A, CHD8, CXCL13, ENO2, PNPLA6, CDC42EP1, GATAD2A, S100A2, FCER1G, PMP22, TGM2, NUCB1

Down-regulated or lower (246):
ABHD6, ACVR1, ADD3, ADGRG6, ADH5, ADIRF, AHCY, AK4, ALCAM, ALDOB, ANXA1, AP3S1, APOA1, AQP9, AREG, ARHGAP29, ATF3, ATOX1, ATP2B1, ATP6V0B, ATP6V1G1, ATP6V1H, BAMBI, BCAS2, BCL2A1,
BDH2, BEX4, BTG3, C7, CAB39, CAMK2N1, CCK, CCNG1, CCNH, CD200, CD36, CD52, CDH1, CDKN1A, CDKN1B, CETN2, CFD, CFI, CHMP2B, CIB1, CIRBP, CKS2, CLC, CLU, COL14A1,
COQ10B, CPE, CPVL, CREM, CRIP1, CRISPLD2, CRYZ, CSGALNACT1, CSRP2, CTBS, CTSO, CXCL12, CXCL8, CYB5R4, DAXX, DCPH1, DDIT4, DLK1, DNAJC12, DOK5, DYNLT1, EAPP, EBP, EGR3, ELF1,
ENPP1, ERP44, EVI2A, F2RL1, FABP1, FBXL12, FDFT1, FGF13, FGFR3, FOS, FOSB, FUCA1, FZD6, G0S2, GABARAPL2, GADD45B, GATM, GCA, GNAI3, GNG11, GNG5, GNPDA1, GOLGA7, GPNMB, GPR137B,
GRAMD1C, GSTM3, GSTO1, GSTZ1, GTF2B, HAT1, HBB, HES1, HHEX, HIGD1A, HSBP1, HSD11B1, ID3, ID4, IDI1, IER3, IFI16, IFI44, IFI6, IFT25, IGFBP5, IL1R1, INSIG1, ISG15, JUN,
KATNA1, KCNJ16, KDM3A, KLF10, LAMTOR3, LAMTOR5, LMBRD1, LY75, MAFF, MAL, MAN1A1, MAP1LC3B, MARCKS, MAT2B, MCTS1, MDK, MED28, MGAM, MLF1, MMD, MME, MRPL18, MS4A1, MSMO1, MT1F,
MT1G, MT1H, MT1HL1, MT1M, MT1X, NDN, NGRN, NMI, NPY1R, NR4A1, NRAS, NSG1, NT5E, PCCA, PCK1, PCNP, PDCD4, PDE1A, PEX11A, PEX3, PF4, PFDN5, PFKFB3, PHKG2, PHLDA1,
PIK3IP1, PLIN2, PLP1, PLSCR1, POLR2K, PPBP, PPIF, PPP1R3C, PRR13, PSME1, QPRT, RAB13, RAP1B, RBP1, RIDA, ROBO1, S100A8, S100P, SAT1, SC5D, SCD, SCML1, SDC4, SELL, SERINC5,
SH3BP5, SKAP2, SKP1, SLC19A2, SLC1A1, SNAI2, SNRPG, SORL1, SP100, SP110, SPARC, SRPX, SST, STEAP1, STK3, STOM, STX7, TBPL1, TCEAL2, TFDP2, TFPI, TGIF1, TIPARP, TMEM14B, TMEM50B,
TNFAIP3, TPBG, TSC22D1, TSC22D3, TSNAX, TSPYL5, TYRP1, UBE2B, UBE2E3, UBL5, UCHL3, UFM1, WBP1L, WLS, WTAP, YPEL5, YWHAZ, ZFP36L1, ZNF165, ZNF217, ZNF267
